Organism: Mus musculus
Source: Enrichr library HDSigDB Mouse 2021
Set type: gene signatures collected for Huntington's disease research
Resource: https://www.hdinhd.org/

Genes (679):
Aak1, Abcd2, Abhd2, Adamts16, Adamts6, Adgrl3, Adgrv1, Afdn, Ager, Agpat1, Ahcyl2, Ak7, Alg14, Alkbh4, Alkbh7, Aloxe3, Ankrd11, Ankrd28, Anxa4, Apc, Apeh, Apex1, Apmap, Arel1, Arhgap18,
Arhgap19, Arhgap5, Arhgef12, Arid3b, Arl4a, Armc9, Arsg, Asb7, Atf7ip, Atg16l1, Atg4c, Atm, Atn1, Atp6v1g2, Atrx, Atxn7l1, AW551984, B4galnt2, Bag6, Bbs12, Bche, Bcl11b, Bco2, Bdnf, Birc3,
Bloc1s2, Bpnt1, Brat1, Brd2, Bri3bp, Brip1, Bub1b, C1d, C2cd3, Cadps, Camk2d, Camta1, Carf, Carmil1, Casp8, Casp9, Cblc, Cbx5, Ccdc110, Ccdc152, Ccdc174, Ccdc181, Ccdc191, Ccdc9, Cdca2,
Cdh10, Cdh8, Cdkal1, Cdkn1b, Cdsn, Cenpn, Cep44, Cers6, Cfap126, Cfap65, Chd9, Chm, Chml, Chrm2, Chrm3, Chrna1, Cip2a, Cisd1, Ckap5, Cks1b, Clk1, Cln5, Cltc, Clu, Cmc2,
Cnot11, Cntnap4, Col11a1, Col1a2, Col8a1, Commd9, Copz1, Coq2, Coq5, Coq6, Cox11, Cox7a2, Coxfa4, Cpa6, Cpeb3, Cped1, Creb5, Crebzf, Crem, Crisp4, Crym, Cryzl1, Csmd3, Csnk2a1, Csnk2b,
Cstf2t, Cth, Ctnna3, Ctnnd1, Ctnnd2, Ctxn2, Cwc22rt1, Cwf19l1, Cwf19l2, Cyb5b, Cyp1a1, Cyp1a2, Dab1, Dach1, Daxx, Dazap2, Dcaf11, Dcc, Dctn4, Dcun1d4, Ddhd1, Ddx24, Ddx46, Depdc5, Dgki,
Dhdh, Dhx29, Dhx8, Dhx9, Diaph3, Dkkl1, Dlg2, Dlg4, Dll1, Dnah6, Dnajb4, Dnajb9, Dnajc6, Dntt, Dock4, Dock5, Dph5, Dpp10, Dse, Duox2, Duoxa2, Dusp14, Dusp19, Dync1i2, Dync2i1,
Dync2li1, Dzip3, Eaf1, Ecd, Ednrb, Eed, Efcab11, Efr3a, Egln1, Eid3, Emc2, Emsy, Enpp2, Eny2, Ep300, Epha3, Epm2aip1, Etfrf1, Etv1, Eya4, Fam117a, Fam161b, Fam221a, Farp1, Fbxo8,
Fcf1, Fdxr, Fermt1, Fgf14, Flywch1, Fndc3a, Foxj2, Fra10ac1, Frmd4a, Fut9, Fyttd1, Gabrg1, Galnt7, Gas2, Gas5, Gemin2, Get3, Gins1, Glb1l2, Glod4, Glrx, Gnai3, Gnao1, Gnl1, Gnl2,
Gon4l, Gosr1, Gpa33, Gpank1, Gpatch2, Gpr108, Grb2, Grik4, Grin2b, Gsk3b, Gsto2, Gtf2e1, Gtf2i, Gtpbp1, Gxylt2, H2ac20, H2ac22, H2ac23, H2ac4, H2bc12, H2bc14, H2bc15, H2bc18, H2bc21, H2bc6,
H3c13, Hapln1, Has2, Hdac9, Herc4, Hif1an, Hif3a, Higd1a, Hikeshi, Hmbox1, Hmmr, Hnrnpa1, Hnrnpd, Hnrnpu, Hnrnpul1, Hoxb5, Hoxc4, Hoxc5, Hpn, Hps5, Hsp90aa1, Hsp90ab1, Hspa1a, Hspa1b, Hspa1l,
Hspa2, Hspbp1, Hydin, Ice2, Idh3a, Ifi27l2b, Ifit2, Ifit3, Ift46, Ift80, Iftap, Ik, Ilf2, Ilf3, Ing4, Ino80b, Inpp5b, Ints9, Ipmk, Iqcg, Iscu, Itfg2, Katnal2, Kazald1, Kctd16,
Kctd9, Kdm4a, Kdm8, Kif20b, Kirrel3, Klf10, Klf16, Klf7, Klhdc10, Klhl18, Kmt2e, Kpna6, Krr1, Krt222, Lama4, Ldhb, Lin28b, Lnp1, Lrguk, Lrrc31, Lrrc46, Lrriq1, Lrrtm3, Lrwd1, Lsm5,
Ly6g5c, Lypla2, Mad1l1, Malat1, Map1b, Map3k1, Map3k13, Map3k20, Map3k3, Mark2, Mast4, Mastl, Mat2b, Mbnl1, Med18, Med7, Mettl6, Mettl9, Mga, Mgmt, Mindy1, Mir423, Mlh1, Mllt10, Mob3b,
Mpped1, Mpv17, Mpzl2, Mpzl3, Mrm3, Mrpl10, Mrpl13, Mrpl22, Mrpl46, Mrpl51, Mrpl9, Mrps10, Mrps11, Mrps18b, Mrps31, Msi2, Mtbp, Mtcl3, Mtfr2, Mtrex, Mtrf1, Mvb12b, Mybl1, Myo1d, Myof,
N4bp2l2, Nbas, Ncald, Ncapd2, Ncbp1, Ncf2, Ncoa4, Ndufa2, Ndufs4, Nek1, Nemp1, Neu1, Nfkbil1, Nme1, Noa1, Nol12, Nol4l, Nop53, Nosip, Nova1, Npat, Npy, Npy1r, Nr2c1, Nr2f1,
Nr2f2, Nras, Nrf1, Nrxn1, Nsd3, Nsrp1, Ntrk2, Nucb1, Nudcd1, Nudcd2, Nup214, Nup43, Nup85, Nup98, Oaz3, Onecut1, Orc1, Orc4, Ormdl2, Osgep, Osgepl1, Otp, P4ha1, Pan2, Parp14,
Pax3, Pcdha1, Pcdha10, Pcdha11, Pcdha2, Pcdha3, Pcdha4b, Pcdha5, Pcdha6, Pcdha7, Pcdha8, Pcdha9, Pcdhga1, Pcdhga2, Pcdhga3, Pcdhgb1, Pcyt1b, Pde3b, Pde4d, Pdk2, Pef1, Peg10, Peli3, Pex19, Pex2,
Pggt1b, Pgr, Phactr1, Phactr4, Picalm, Pif1, Pinx1, Pkm, Plpbp, Plxna2, Pnisr, Pno1, Polr1a, Polr1h, Polr2b, Polr2k, Polr3a, Polr3b, Pou1f1, Pou3f2, Ppargc1a, Pphln1, Ppm1b, Ppme1, Ppp1r10,
Ppp1r13l, Ppp1r15b, Ppp1r16b, Ppp1r9a, Ppp2cb, Ppp2r5c, Prdm9, Prickle1, Prickle2, Prkg1, Prpf38a, Prps2, Prr14l, Prrc2a, Prrg2, Psma1, Psma3, Psmb1, Psmb6, Psmc4, Ptcd3, Ptdss1, Ptprn, Ptprn2, Qtrt2,
Rab27a, Rab3gap1, Rabggtb, Rabl3, Racgap1, Rad21, Rad51ap1, Rad54b, Rad54l, Rag2, Ranbp2, Rasgrp2, Rbbp4, Rbm4b, Rbm8a2, Rbms2, Rbms3, Rchy1, Rdh12, Recql5, Rexo1, Rgmb, Rgs6, Ribc2, Riok2,
Rnd3, Rnf5, Rnu11, Robo1, Rpl11, Rpl27, Rpl34, Rpl35a, Rpl37rt, Rps18, Rps19, Rptor, Rpusd2, Rsl24d1, Rsph4a, Rsu1, Rtn4, Rubcn, Runx2, Ryr2, Ryr3, S100a11, Samd13, Sap30bp, Sarnp,
Sart3, Scamp3, Scn2a, Sdhaf4, Sdr39u1, Sema3a, Sf3b1, Sgce, Sgip1, Sgk3, Shc1, Sin3a, Skap2, Slc1a3, Slc35b3, Slc3a2, Slc44a4, Slc4a10, Slc4a8, Slc9a9, Slf1, Slitrk3, Smarcc2, Smarcd1, Smc1b,
Smc4, Smdt1, Smg7, Smug1, Snap23, Snhg5, Snrpb, Sorl1, Sox12, Sox5, Spata17, Spen, Spg21, Spidr, Spsb4, Sptbn1, Srgap3, Srp72, Srp9, Srpk2, Srsf3, Ssr2, St6gal1, Stard13, Ston2,
Stxbp4, Sun1, Taco1, Tafa2, Tax1bp1, Tbc1d19, Tbce, Tbl1x, Tbp, Tcf7l2, Tdp1, Tead2, Tex14, Thada, Tinf2, Tll2, Tmc4, Tmed2, Tmem126b, Tmem132b, Tmem196, Tmem263, Tnfrsf19, Trim13, Trip10,
Trip4, Tsc22d1, Tspyl1, Tstd2, Ttc21b, Ttc27, Ttc28, Tut1, Txndc5, Txnrd1, Uba1, Ubl3, Ubl7, Ubp1, Uggt2, Uqcc2, Uqcrc2, Usp22, Usp30, Vav2, Vezf1, Virma, Vps25, Vps50, Vps52,
Vwc2l, Wbp1l, Wdfy3, Wdr12, Wdr6, Wdr75, Wdr89, Wipf1, Xk, Xpo1, Xrcc5, Ybx2, Yipf5, Zbtb10, Zbtb20, Zbtb22, Zbtb24, Zbtb37, Zbtb8os, Zcchc3, Zcrb1, Zeb2, Zfp91, Zic4, Zic5,
Zik1, Zmat2, Znhit6, Zup1

Set: Changes In DNA Methylation In Limbic Lobe Region Of HD Vs Control GSE72778
Study: GSE72778
